Organism: Homo sapiens
Source: Enrichr library LINCS L1000 Chem Pert
Set type: genes differentially expressed after treatment with a drug or compound
Resource: https://clue.io/

Up-regulated or higher (50):
ABCA1, ABI2, ALDOB, ANKRD12, AP2S1, ARL4C, B3GALT1, C2orf68, CACNA1F, CAPRIN1, CASKIN2, CD81, CD93, CEP290, CEP97, CLN3, CREB1, CTNNAL1, CYP2R1, DEXI, DICER1, DKC1, EP300, ERGIC3, FN1,
GAR1, GGCX, HADHA, HDC, HEBP1, HLF, HLTF, HSP90B1, HSPH1, IFT122, IGHM, KANSL1L, MELK, PDGFRA, POLD4, PROS1, PTK2B, PTN, SMC1A, SMNDC1, SYNGR3, TAF4, WDR26, XK, ZNF586

Down-regulated or lower (30):
CCDC144A, ZWILCH, CXCR5, OTOF, FAM222B, TMEM230, CCL18, HLA-DRA, ZXDB, ALDH9A1, ITCH, AK2, NPRL2, ADI1, CHD8, NRXN3, ZXDC, RAB5C, MAPKAPK2, CDC14B, ENPP1, AURKA, SLC25A16, CLEC2B, ALDOA,
COLGALT2, ZWINT, EYA2, SPAG7, CLEC1B

Set: CPC007 PC3 6H-BRD-K39345836-10.0
